# CCL7

Organism: Homo sapiens
Source: Harmonizome dataset LINCS L1000 CMAP CRISPR Knockout Consensus Signatures
Set type: gene perturbation
Association: gene-gene associations by differential expression of gene A following perturbation of gene B
Measurement: gene expression by L1000 assay

chemokine (C-C motif) ligand 7. This gene encodes monocyte chemotactic protein 3, a secreted chemokine which attracts macrophages during inflammation and metastasis. It is a member of the C-C subfamily of chemokines which are characterized by having two adjacent cysteine residues. The protein is an in vivo substrate of matrix metalloproteinase 2, an enzyme which degrades components of the extracellular matrix. This gene is part of a cluster of C-C chemokine family members on chromosome 17q. [provided by RefSeq, Jul 2008] (NCBI Entrez Gene Database, 6354)

Increased expression (250):
RNF167, TIMM22, DIPK1A, CXCL1, CYP4F3, LCN2, CCL20, HSPB1, FBXO11, ARG1, ACKR3, VNN1, FMO3, AKR1B10, SDC1, UGT2B4, RCAN1, NVL, BAMBI, SVIL, BPHL, PACSIN2, CSGALNACT1, CEBPD, GBA1LP,
PAN2, KDM5D, TNFAIP3, CPS1, FGFR4, HMGCS1, ALDH8A1, F12, NUCKS1, CXCL5, RRBP1, NQO2, IKBKE, DEGS1, FHOD3, AQP9, SERPINB6, BASP1, HPR, FERMT2, SLC3A1, TMEM45A, SERPINB2, PLCB4, ROBO1,
ANXA6, ASS1, ZIC1, OLFM4, ADH1A, TUBB2A, TKTL1, VPS45, G6PC1, CCL5, CRELD2, AFM, PRAME, SRD5A1, CCN5, RAI14, PCOLCE2, SLPI, TRIM16, MMUT, TRAPPC3, PGAP3, COPS7A, CST7, S100A8,
GALNT11, ALDOB, USP48, PRKCA, CFHR4, ENO2, PPP1R11, PON1, CDK14, IGFBP1, TAPBP, DST, PLOD2, CLCA2, C1orf115, ALDH6A1, MMP10, BCHE, COL9A2, S100A9, PHF1, TTC38, DENND2B, ANGPTL3, C1S,
TCN1, EDN1, PRKACB, AKR1C4, GSTA1, ACP3, F5, CKAP4, DCUN1D4, CXCL3, ALDOC, CFB, HTRA1, EHHADH, YPEL5, PLEKHA5, DPYS, TYRP1, PAH, NUPR1, TFR2, ADM, C9, PRSS21, NAV2,
F9, CYP2C8, EIF3L, PLG, SEMA3C, PTHLH, PALLD, CEBPA, FABP1, CYP7A1, AGO3, KNG1, SLCO1B1, CHKB, MDC1, EIF1AY, BCL11B, MAL, UPB1, CBX7, APCS, NCOA3, ZNF318, COL1A2, CFHR5,
WNT5A, NDRG1, SLC2A2, ITIH3, BBX, COL7A1, KYNU, CD27, LDLRAP1, MTCH1, ROGDI, SLC25A11, S100A12, CFHR2, VEGFC, AKR1B1, CDC42BPA, EPN2, HSPG2, FCN1, NKG7, GCLC, APMAP, HNRNPH1, OARD1,
MPDZ, AMACR, PFN1, MMP12, ATP6V1D, FAM114A1, SORL1, IGFBP3, FLOT1, HAL, P4HA1, CARD10, GSDME, FOS, SHOX2, CSTA, CYP3A4, ZMIZ2, ABCF1, CYP4F11, IER2, NKX3-1, SMC6, CPB2, MYCL,
POMZP3, KLHDC10, C1R, KLF11, HOXC10, PCK1, MMP9, PDZK1IP1, NFIC, MSRB1, ZBTB38, SEPTIN9, PSMB6, NOP53, AUTS2, MAFB, ANG, MYH9, RNPS1, CYP2C9, SCGB2A2, CXCL8, TPM2, C6, ENAH,
ABCG5, CES1, CYP4A11, CLEC5A, MLF1, NOD2, PON2, DDX3Y, PRG2, CERS6, NMRK1, GSDMB, WASHC4, FTH1, CNN1, BHMT2, IER3, WDR7, PRP4K, HMGCS2, ATP9A, EFNA1, FAM50B, KCNMB1, SLC34A1

Decreased expression (250):
CA2, BEX1, FABP4, ADIRF, APOD, FABP5, HOPX, CHAC1, EGR2, DHRS2, SST, HBB, CXCL14, DYNLL1, DDX21, ADO, MT1E, LAMP5, FRZB, TIMP3, PRDX2, MGP, PHLDA1, EMP1, HS2ST1,
CD320, ARPP19, TMEM70, EEF1A2, DNAJA3, CADM1, NPY1R, ID1, TPBG, SERPINA1, LRP8, FN1, METRN, OAT, PLK1, LMO2, POSTN, CHI3L1, GUSBP3, SLC30A1, PTPRN2, ARID4A, MEN1, TPD52L1, HERPUD1,
NPIPB3, GPX7, FGF13, TM4SF1, LSM5, BEX4, GPM6B, SCRG1, A2M, CLIC5, MX1, GDE1, COL15A1, AREG, RGCC, FKBP1B, SPRED2, DMAC2L, AQP1, ID4, CTSH, FMOD, RGS4, S100A10, ANXA5,
SLC38A1, SELENOF, GULP1, TSPAN13, TENT5A, REEP5, SLC20A1, RAB25, SFRP1, E2F5, ATP8B1, GET1, CPE, HACD2, MT1M, RASA4, TACSTD2, PELI1, ID3, IFIT3, RSAD2, CYBA, MOB4, GSN, HSD17B2,
CPB1, MAN1A1, SPARCL1, AGPAT5, COL9A3, KRT19, PCLAF, DOCK9, PLCXD1, CKS2, AASDHPPT, SKAP2, TCTA, GMFG, STMN2, PRNP, HOXB6, PRSS3, TGFBR3, MT1F, QKI, MRPS30, CHST2, STC2, MXRA5,
ID2, CREBZF, MDFIC, NTRK2, TMEM135, STK17A, EDN3, SLCO4A1, TFDP1, ASNS, MTF2, PSAT1, JAM2, SH3YL1, OBSL1, DCK, PUDP, MBOAT2, HLA-DPA1, CD99, TEX10, CLDND1, RPS6KA3, COL11A1, PNO1,
CYTL1, PTPRE, RNASE1, RSL24D1, SPRY2, RRAGA, IDH3A, MYBPC1, DKK1, SPRY1, DCPH1, ELOC, TMSB15A, CALCA, GJA1, PGC, LCP1, FABP7, LYZ, ABCA8, ST3GAL5, PLIN2, STAT3, TYMS, PHACTR2,
SDC2, SIAH2, RAB1A, OLFML3, KCNE4, ANOS1, LMO3, RTN4, EIF2S3, SLC39A6, CCND2, PLPPR4, ESRP1, FGFR1, XBP1, PIGP, PPP3CA, ITGA6, FDX1, SLC35G2, MPC2, SPINT1, KCNJ8, MPZL2, LPAR1,
ARHGEF3, ADAT1, IFI27, SCAF11, TIMP1, HEY1, ZBTB35, OAS3, CNIH1, IGF2BP3, XIC, AQP4, RNFT1, YWHAH, SH3GLB1, LHFPL6, MBOAT7, CCDC86, POLR3E, GAP43, ABHD18, STOML2, SRSF1, TMEM126B, GSTP1,
PDGFD, TUBGCP4, UQCRC2, MMD, CD36, CDH11, IFI44L, LYRM2, MT1G, SLC9D1, MAP7, EIF5A, TFF3, RTN2, HSBP1, RAPGEF5, MED28, TACC1, FHL1, HTR3A, STK24, AZGP1, SCUBE2, BFAR, RCN2

Link: https://ncbi.nlm.nih.gov/gene/6354
